Gene list: CPC008 VCAP 6H-ncgc00185090-03-10.0
Species: Homo sapiens
Database: Enrichr library LINCS L1000 Chem Pert
Set type: genes differentially expressed after treatment with a drug or compound
Resource: https://clue.io/

Up-regulated or higher (36):
APLP1, RASA1, DSG2, ANKRD34C, PTPRF, ASGR2, AKR1A1, GJB3, NFIB, C11orf71, GOLGA1, AMDHD2, SMYD3, ACKR4, ABL1, BTD, COL2A1, ETV2, DUSP22, WASHC4, CYP2A7, ASH1L, APLNR, AIRIM, ABCD3,
ARHGAP35, GYPA, EN1, DNMT1, NOTCH1, DKK3, KIF5C, ARHGAP33, PRG4, AKIRIN2-AS1, LMX1B

Down-regulated or lower (36):
AGK, ARHGAP28, ASPN, ATP2C1, CACNA1I, CCKAR, CCNC, CHIC2, CHML, CRBN, CREB1, CREBBP, DSP, EGFR, EHD1, ELK4, EPS8L2, FANCI, FBXO11, GCG, GOLGA2, GPR161, HLA-DMA, IL17RC, INF2,
KIF14, LINC01565, MYO10, PKIG, PRR5, REEP5, SMNDC1, SNHG20, STAT5B, TAOK2, TRAPPC6A
